RAC3
Homo sapiens, Enrichr library LINCS L1000 CRISPR KO Consensus Sigs

Set type: genes differentially expressed after knockdown, knockout, mutation or overexpression of the named gene
Resource: https://maayanlab.cloud/sigcom-lincs/#/Download

Up-regulated or higher (244):
ABHD10, ACAT2, ACTA2, ADGRG6, AFF1, AGR2, AHSP, ALCAM, AMIGO2, ANOS1, AQP1, AQP4, ARL3, ARNT2, ARPP19, ASF1A, ASPN, AXL, B4GALT4, B4GAT1, BANK1, BICC1, BIRC3, CALCRL, CALML5,
CASP10, CBR3, CCL5, CCN2, CCNE2, CCR2, CCR7, CD302, CD48, CD86, CD93, CDCA4, CDH11, CETN2, CHMP6, CHST1, CHST15, CHSY1, CLEC4A, CLGN, CLU, COL10A1, COL11A1, COMP, COPS4,
CPVL, CRIP1, CSGALNACT1, CSTA, CXCL12, CXCL9, CYP1B1, DAPK1, DCUN1D1, DEGS1, DLGAP5, DMBT1, DNAJB4, DNAJC12, DPYSL2, DRC9, DSE, DYNLT1, EAPP, ECI2, ECM2, EIF2S1, ENPP1, EPCAM, ERI2,
EVI2A, EVL, FAP, FCER1A, FCN1, FOXA1, FRAT2, FSCN1, GALC, GATA2, GCA, GCH1, GIMAP4, GIMAP6, GJA1, GNG10, GNG11, GPC1, GPR65, GPRC5A, GREM1, GSTM3, GSTO1, GTF2H5, GZMK,
HBB, HEBP1, HLA-DQB2, HTRA1, ICAM2, IGFBP4, IL13RA1, IL15, IL7R, JCHAIN, KCNJ15, KCNJ16, KCTD12, KIF2C, KLRB1, KRT7, KYNU, LDLRAP1, LDOC1, LHFPL6, LIMCH1, LMCD1, LMO2, LPAR1, LST1,
LXN, LY86, LYZ, LZTFL1, MAFB, METRN, MLF1, MNAT1, MNDA, MORC4, MS4A6A, MSMB, MSMO1, MYO5C, NAAA, NANS, NAT1, NDNF, NEBL, NEK4, NELL2, NID2, NNMT, NPL, NPY1R,
NQO1, NRGN, NSDHL, NSL1, NTRK2, NVL, PAK1, PAPSS2, PBX1, PDE4B, PDE4D, PDGFRL, PIP, PIR, PLEKHF2, PLN, PLXNC1, PMP22, PPP1R3C, PPP3CA, PRKACB, PRUNE1, PSPH, PTGES, PTK2,
RARRES1, RBM3, REXO5, RGS10, RMND1, RNASE6, RNFT2, RPA2, RPP40, S100P, SCUBE2, SDC1, SELL, SERPINE2, SET, SFRP4, SHCBP1, SIRT5, SLC15A2, SLC22A4, SLC22A5, SLC25A15, SLC25A37, SLC27A2, SLC2A4RG,
SLC38A6, SLC39A8, SLC44A4, SMARCA2, SOAT1, SORD, SORL1, SPARC, SPARCL1, SPART, SPINT2, SRGN, SRPX, STAR, STEAP1, TBC1D4, TBC1D9, TBXA2R, TCEAL1, TCTN1, TDP1, TFPI, THBD, THBS1, THBS2,
TKTL1, TLR2, TLR4, TMEM14B, TRMT1L, TSPAN4, TXNDC9, UBR7, UPK1B, VANGL1, VCAM1, VCAN, VIM, WFDC1, XK, ZBTB18, ZNF189, ZNF267, ZNF32

Down-regulated or lower (244):
SETBP1, HSD17B2, PELI1, ACADVL, AKR1B10, A2M, FXYD6, YME1L1, KRT6B, FRS2, MAFF, MT1X, MX1, KLK11, PSMD2, SLC7A5, IGFBP5, AKAP8, KLF7, SFN, PI3, LBP, SLC2A3, EGR3, SERPINB5,
BRD4, PKP1, GOLGA8A, IFI27, ACAA2, SLC12A7, REC8, PHLDA1, GABRP, SMURF1, TPBG, SNAP25, CLTB, PXDN, CXCL8, PCGF3, WBP11, PEG3, ACTN4, APOA1, ATP1B3, VSNL1, TSPO, DNAJC2, CEACAM1,
PCK1, BTBD3, HBEGF, CHP1, SOX11, TECR, GSTT1, GBP2, PUF60, TF, LRRFIP1, CHGB, KLK10, CES1, EMP1, CTSD, KRT14, CDA, STC2, TMEM176B, TOX, ARGLU1, GABRE, TIMM22, RIMS3,
TUBB2A, CDH19, AOC1, GSN, PEG10, KRT23, LY6E, PCNA, KIF5B, TUBB3, SFRP1, CTSB, ABCB1, BMP2, SERPINB2, PMM2, MAN2A1, AMOTL2, BEX1, LPL, REXO2, LMNA, SCD5, ABCC10, HNRNPA0,
FGG, SIK1, PTN, NEFM, RTN2, HOXB2, GPC3, NES, KRAS, PDZD2, FGF9, IFRD1, PGBD5, TMPRSS11E, ADGRL2, CCL20, FGB, RNF128, ANKRD11, ISG15, SPRY2, STMN2, DSG3, SIRT3, ATF3,
KRT6A, VPS4B, CD81, KIF13B, FGFBP1, JMJD6, SH3BGRL3, GTPBP2, NIT1, ATF4, GGH, RBM34, APOA2, SPRR1B, APOB, CDO1, GNAS, RHOBTB3, SNTB1, USP47, SPRR1A, PAM, EPS8L2, SLC75A1, ECM1,
KRT5, F3, DLK1, SYT11, PCP4, MGLL, AKR1C2, SOX10, DNAJB2, NRCAM, LGALS3BP, HMOX1, SPON2, DSP, KLF6, CRABP2, ANGPTL4, SLC7A1, TUBB2B, AZGP1, SPINK1, RGCC, FGA, TUBA4A, BTG1,
CHD7, GSE1, NPTX1, LGALS4, TTR, SELENOP, SMAD7, NCOA2, JUNB, ZIC1, ALB, SPRR3, ANXA11, SMARCC2, LGALS8, ST14, EGR2, KLK5, ORM1, NDRG1, ZNF395, TRIB3, SERPINB1, PPP1R15A, CA11,
G0S2, TRIO, SLC67A1, BST2, DYNC1LI2, ZNF589, GADD45A, CBS, MINDY1, CAPRIN2, ITGAM, EGR1, MMP2, TENT4A, BRD2, CTSZ, MNT, TMEM176A, AREG, LAP3, MINK1, IGF2R, CTSG, NR4A2, CDK5RAP3,
STUB1, PGGHG, MYC, LYN, CHI3L1, MCL1, AGAP1, CHD4, ASS1, CAPN6, ARG2, PFKFB3, RBP4, SLIT2, CCNL1, EIF5B, EPS8L1, RBPJ, AP3D1
